# FGFR2 knockdown 96h A375

Organism: Homo sapiens
Source: Enrichr library L1000 Kinase and GPCR Perturbations
Set type: genes differentially expressed after knockdown, knockout, mutation or overexpression of the named gene
Resource: https://clue.io/

Up-regulated or higher (300):
ADAMTS13, RPL5, MUTYH, FAM86C1P, TCF20, PHKG2, HSD17B14, ZNF770, LMNA, DHDDS, SNX17, ST8SIA3, PDCD11, CNNM2, RPS6, ASPHD1, ZNF471, DHRS7, IP6K1, MIA2, TEX28, GSK3A, SLC7A4, ZBTB17, YIPF4,
CHD4, THPO, LOC100093698, PRMT8, CACNA1G, TRAF6, TACR1, NOLC1, RS1, TSC22D2, ZBED4, TTLL3, SAFB, RBM6, ATG12, CBLB, GDAP1, PRDM14, ADRA1A, RHOT2, FN3K, ATG2B, ZNF235, SMNDC1, TSKS,
KLK14, NEU3, CPEB3, THAP9, TAS2R3, RNF32, TBX1, MDM2, GIP, PTCH2, ANKS1B, BTG4, MUS81, CPN2, TFG, FLJ13224, NCR2, RFX3, ATXN3, BRWD1, AATF, TLX2, DDX27, PPP4R4, ADGRF1,
ATP2B2, PCDHB8, LPAL2, ZNF668, CHRND, TRMT1L, RNF185, ATP2B3, YWHAH-AS1, CEP152, CRX, KCNJ6, EIF2B4, SIRT4, GADD45GIP1, GARNL3, SNCAIP, THNSL1, MED17, SLC16A8, ZC3H7B, FAM13C, NCDN, HMBOX1, CHRNA10,
IGHA1, GAD2, TRMT44, MGC2752, GTF2A1, ARHGAP1, ACAP1, ZZEF1, LGALS1, STAM2, ULBP1, RYR2, DFFB, LATS1, PKD1, SIKE1, CLDN16, ZNF81, PAFAH1B2, LOC100134713, RAD52, RASGRP2, AIRE, SEMA6B, SRSF8,
MRPL41, RPUSD2, ZNF549, P2RX2, KATNIP, NSUN7, ZNF391, UBXN1, SH3GLB2, CLSPN, LTB4R, CFAP46, VCPIP1, CDK5R1, ESS2, ALOXE3, CT55, TBC1D22A, MAP7, PDE12, DNAJC4, ZNF355P, AVPR1B, ZNF334, KDM6A,
BMP8A, OR10H3, INPP5K, NOCT, TIAM2, ETFDH, CACNB2, CRKL, RNMT, TGFB2, GFOD1, KDM6B, PES1, VPS53, STXBP5L, TICAM1, MIEF1, WBP4, TRMT61A, DCUN1D4, SOX18, IFT54, C2CD2L, RANGAP1, TMOD2,
RAB9BP1, HLCS, AFDN, THBS3, ZIC4, AP4S1, TRABD, ACVR2A, PDZD7, RSRC2, TEX12, EWSR1, TNIP2, MC5R, TFIP11, RPS6KA6, DUSP7, HPS6, OR10J1, KDM8, NCR3, TRIP11, EPM2A, GPR45, PRDM9,
TCEA2, RPA4, ZNF79, AHI1, BRSK2, FETUB, KCNIP2, YY1, PPARD, H3-4, XRCC1, PWAR5, ZNF460, RABEP1, DNAJC28, NFKBIB, TTLL12, POLR1C, RPL7, CSDE1, TBXA2R, DRD3, PKD2L2, PRKCE, CDK13,
TOB2, HCRTR1, HS3ST3B1, TRMO, CNR2, LPA, OSBP, PLCB3, IL9R, FAM120C, ZNF141, PLA2G2E, ELAC2, TCP11L1, MYEF2, LOC100287483, JAK3, PTPRR, LINC01558, SIGLEC8, CAMTA2, PVT1, NFKB2, TRH, AKAP5,
APOBR, DPY19L1P1, EEF2KMT, PKP2, SPAG7, RRAGD, DDX24, PTPN21, SSTR1, ADAM22, PTH, SNRNP70, EVI5, ASB4, PSG7, ZNF780B, BLZF1, KLHL36, LIN37, GART, RRP12, KCNJ13, IQCK, ASCL3, GPLD1,
RAP1GAP, FGF5, OR7A10, PKNOX1, TP53BP1, RPP38, RAPSN, FAAP24, RPL3, NCF4, H2BC15, IMPG1, H2AC4, NEURL1, MTRF1L, PACS1, LYPLA2, STRN3, H2BC17, NOP14-AS1, NRDE2, NPVF, PHF7, MLNR, PRPF18

Down-regulated or lower (300):
A4GNT, AARS1, ABCG4, ACO1, ACTB, ACTG1, ADGRE3, ADH7, AFF1, AGFG2, AKAP6, AKAP7, ALKBH4, AMELY, ANXA7, ARHGAP26, ASIP, ATF7IP2, ATG10, ATP5MF, AURKC, BLTP1, BPNT1, BUB1, C1orf159,
C5AR2, CAPZA2, CAPZB, CCT8L2, CD209, CDC14B, CDC23, CDC25A, CDC25C, CDKL2, CEACAM21, CER1, CFAP74, CFHR2, CFL1, CISD1, CLASP2, CLSTN1, CNPY2, COLEC10, COPE, COTL1, COX7C, CPAP, CPSF6,
CRHR2, CRYGA, CRYGC, CTDSPL, CXCL2, CYP2E1, DAG1, DHFR, DHX34, DIAPH2-AS1, DLD, DNAJC16, DPH2, DPP3, DRD4, ECH1, EHMT1, EMC1, EPHB2, ERCC8, EXOG, EXTL1, EXTL3, EZH1, F2RL3,
FAM114A2, FAM120A, FAM182B, FAM224A, FAM66D, FHL3, FLOT2, FOXE3, FOXH1, GABRQ, GABRR2, GAL3ST4, GBE1, GIPR, GLB1, GLT8D1, GNAS, GNL3LP1, GOLGA2P5, GPR25, GPR31, GPR32, GPRIN2, GRIA3, GRIK3,
GRIP1, GRM7, GSR, GSS, GTF2A2, GUCY2D, H2AP, HABP4, HAVCR1, HCG4B, HNRNPK, HSD17B3, HSDL2, HTR6, HTR7P1, IGH, IL36A, IPO8, IPO9, ITGAE, ITIH4, KCTD9, KDM3B, KIF24, KIR3DX1,
KRT35, KRT37, KRT38, KRTAP1-3, KRTAP2-4, KRTAP5-9, KYAT1, LIM2, LINC00474, LINC01963, LMF1, LMO1, LOC100129648, LOC100506571, LSM14B, MAGEB4, MAGEC3, MAN1A2, METTL2B, MGAT5, MIOS, MKRN2, MKRN3, MPP3, MPZL1,
MTMR2, MTOR, MUSK, MYCBP, NACA4P, NCKIPSD, NCSTN, NDUFA2, NELFCD, NPLOC4, NR2F6, NUP188, NUP205, NUP85, OAS3, OCLM, OPRK1, OR10C1, OR10H2, OR7A17, OTULINL, PACC1, PCCB, PCDHB1, PEX10,
PFDN1, PHF2, PIGO, PIKFYVE, PIWIL2, PLA2G3, PLOD3, PON1, POU4F2, POU6F1, PPBPP2, PPP2R3C, PPY2P, PRCP, PRDM16, PRKAR2A, PRKCA, PRKDC, PRPF4, PRY, PSIP1, PSMA3, PSME2, PSME3, PSMG2,
PTDSS2, PTPN13, PTPRJ, PXN, PYHIN1, RAB14, RAB27A, RABL3, RBL2, RBM34, RBM4, RGR, ROS1, RPL13A, RPL17, RPL32, RPL41, RPL9, RPN1, RPS10, RPS14, RPS18, RPS27, RPS4X, S100A6,
S1PR2, SCCPDH, SCMH1, SCTR, SEC14L4, SEMA4F, SERPINC1, SHMT1, SIM1, SKP1, SLC11A2, SLC30A5, SLC35F2, SLC38A10, SLC39A9, SLC5A7, SLC9D1, SMIM8, SNAP23, SOX30, SPCS1, SPCS3, SPTLC1, SPTLC2, SQSTM1,
SSBP1, SSR1, SSX3, SSX5, SSX7, SUMO2, SYT2, TAS2R4, TASOR, TBX5, TCERG1, TCF12, TCP10L3, TEX13A, TFDP3, TIMM9, TJP1, TKT, TLK1, TMED10, TMEM214, TMSB10, TNKS, TNNI3K, TRD,
TRIM10, TSPAN6, TUBA1B, TUBG2, TYMS, UBE2L3, UBE4B, ULK4, UNKL, USP8, VAMP5, VAPB, VPS4A, XPA, ZBP1, ZBTB44, ZFR2, ZMYM4, ZNF143, ZNF221, ZNF35, ZNF41, ZNF639, ZNF76, ZNF816
